# CPC005 HA1E 24H-estriol-10.0

Organism: Homo sapiens
Source: Enrichr library LINCS L1000 Chem Pert
Set type: genes differentially expressed after treatment with a drug or compound
Resource: https://clue.io/

Up-regulated or higher (51):
- OGT (O-linked N-acetylglucosamine (GlcNAc) transferase)
- ATP1B1 (ATPase Na+/K+ transporting subunit beta 1)
- KRT5 (keratin 5)
- ZNF10 (zinc finger protein 10)
- CTNNAL1 (catenin alpha like 1)
- SIGLEC8 (sialic acid binding Ig like lectin 8)
- KBTBD11 (kelch repeat and BTB domain containing 11)
- PSMD10 (proteasome 26S subunit, non-ATPase 10)
- KCNK7 (potassium two pore domain channel subfamily K member 7)
- FBXO9 (F-box protein 9)
- MSX1 (msh homeobox 1)
- EPS8 (EGFR pathway substrate 8, signaling adaptor)
- LGI2 (leucine rich repeat LGI family member 2)
- DPF2 (double PHD fingers 2)
- SPIDR (scaffold protein involved in DNA repair)
- PAX4 (paired box 4)
- SNTB2 (syntrophin beta 2)
- SPICE1 (spindle and centriole associated protein 1)
- MPP3 (MAGUK p55 scaffold protein 3)
- KLHL26 (kelch like family member 26)
- ATP6V0A4 (ATPase H+ transporting V0 subunit a4)
- EBLN2 (endogenous Bornavirus like nucleoprotein 2)
- PTPN21 (protein tyrosine phosphatase non-receptor type 21)
- TRIB3 (tribbles pseudokinase 3)
- PAGR1 (PAXIP1 associated glutamate rich protein 1)
- ITCH (itchy E3 ubiquitin protein ligase)
- MACF1 (microtubule actin crosslinking factor 1)
- LGR4 (leucine rich repeat containing G protein-coupled receptor 4)
- PRR16 (proline rich 16)
- ITGB1BP1 (integrin subunit beta 1 binding protein 1)
- MAP3K12 (mitogen-activated protein kinase kinase kinase 12)
- TAFAZZIN (tafazzin, phospholipid-lysophospholipid transacylase)
- PIH1D1 (PIH1 domain containing 1)
- MEAK7 (MTOR associated protein MEAK7)
- SULT1E1 (sulfotransferase family 1E member 1)
- DUSP11 (dual specificity phosphatase 11)
- PGGT1B (protein geranylgeranyltransferase type I subunit beta)
- LAX1 (lymphocyte transmembrane adaptor 1)
- HSPA13 (heat shock protein family A (Hsp70) member 13)
- ANGEL2 (angel homolog 2)
- LDB3 (LIM domain binding 3)
- KCNJ12 (potassium inwardly rectifying channel subfamily J member 12)
- KCND3 (potassium voltage-gated channel subfamily D member 3)
- ACD (ACD shelterin complex subunit and telomerase recruitment factor)
- LMO4 (LIM domain only 4)
- HGD (homogentisate 1,2-dioxygenase)
- SNAP25 (synaptosome associated protein 25)
- PTMA (prothymosin alpha)
- RRAGA (Ras related GTP binding A)
- TAPBPL (TAP binding protein like)
- PMP22 (peripheral myelin protein 22)

Down-regulated or lower (47):
- B9D2 (B9 domain containing 2)
- MAP2K2 (mitogen-activated protein kinase kinase 2)
- DNAL4 (dynein axonemal light chain 4)
- BCLAF1 (BCL2 associated transcription factor 1)
- CTRB2 (chymotrypsinogen B2)
- MTMR7 (myotubularin related protein 7)
- ATXN7L1 (ataxin 7 like 1)
- HADHB (hydroxyacyl-CoA dehydrogenase trifunctional multienzyme complex subunit beta)
- FAM53B (family with sequence similarity 53 member B)
- BEX4 (brain expressed X-linked 4)
- TSPOAP1 (TSPO associated protein 1)
- COL8A1 (collagen type VIII alpha 1 chain)
- ARL4C (ARF like GTPase 4C)
- ESR1 (estrogen receptor 1)
- CDK10 (cyclin dependent kinase 10)
- CCHCR1 (coiled-coil alpha-helical rod protein 1)
- ACSBG1 (acyl-CoA synthetase bubblegum family member 1)
- BPESC1 (blepharophimosis, epicanthus inversus and ptosis candidate 1)
- NFIL3 (nuclear factor, interleukin 3 regulated)
- BMAL1 (basic helix-loop-helix ARNT like 1)
- DHRS2 (dehydrogenase/reductase 2)
- CNPPD1 (cyclin Pas1/PHO80 domain containing 1)
- ASAP3 (ArfGAP with SH3 domain, ankyrin repeat and PH domain 3)
- HNRNPL (heterogeneous nuclear ribonucleoprotein L)
- ACTL7A (actin like 7A)
- CGREF1 (cell growth regulator with EF-hand domain 1)
- ITGB4 (integrin subunit beta 4)
- CYSLTR2 (cysteinyl leukotriene receptor 2)
- ATAD3A (ATPase family AAA domain containing 3A)
- CASP2 (caspase 2)
- ATXN10 (ataxin 10)
- AHNAK (AHNAK nucleoprotein)
- PPP2R5A (protein phosphatase 2 regulatory subunit B'alpha)
- CD59 (CD59 molecule (CD59 blood group))
- CD7 (CD7 molecule)
- NTRK2 (neurotrophic receptor tyrosine kinase 2)
- BBS4 (Bardet-Biedl syndrome 4)
- GP2 (glycoprotein 2)
- RNPS1 (RNA binding protein with serine rich domain 1)
- ECEL1 (endothelin converting enzyme like 1)
- REX1BD (required for excision 1-B domain containing)
- DICER1 (dicer 1, ribonuclease III)
- CSTF1 (cleavage stimulation factor subunit 1)
- ARID1A (AT-rich interaction domain 1A)
- PVRIG (PVR related immunoglobulin domain containing)
- APOE (apolipoprotein E)
- ARMCX6 (armadillo repeat containing X-linked 6)
